Set: LJP006 HT29 24H-afatinib-10
Species: Homo sapiens
Database: Enrichr library LINCS L1000 Chem Pert
Set type: genes differentially expressed after treatment with a drug or compound
Resource: https://clue.io/

Up-regulated or higher (133):
AARS1 ABHD4 ADM ALDOC AMDHD2 ARL4A ASNS ATF4 ATP5PD ATP6V0E1 AVPI1 BAG3 BCL2L13 BCL3 BEX3 CAPN2 CBR1 CCDC92 CCNB2 CD163 CDKN1A CFDP1 CLIC4 CST1 CSTB
CTSL CTSV CXCL8 CYP1B1 DDIT3 DDIT4 DNAJB2 DUSP3 EGR1 EIF4EBP1 ELOVL5 EMC3 ERP29 FHL2 FOSL1 FTH1 G6PD GABBR2 GARS1 GDF15 GEM GLRX GNPDA1 GNS GOLM1
GPNMB H2BC12 H2BC8 HEXB HMOX1 HOOK2 HPCAL1 HPSE HS1BP3 HSPB8 HTATIP2 IFRD1 IMPA2 ITGA5 JMJD6 KLF10 KYNU LAMA3 LAMP2 LDLR LGALS3 LHFPL2 LMO3 MACROH2A1 MAD1L1
MAFB MAP1B MAP1LC3B ME1 MFSD12 MLPH MUC5B MXRA7 NDFIP1 NEU1 NMRK1 NPTXR NQO1 NQO2 NUDT9 NUPR1 P4HA2 PAPSS2 PFKP PHGDH PHLDA1 PHLDA2 PIR PLAUR PLD3
PLIN2 PLK1 PLPP3 PMAIP1 PRUNE2 RAB29 RAB32 RAB4A RRAGC RRAGD SERPINI1 SH2B3 SLC3A2 SLC5A3 SLC7A11 SLC7A5 SLC7A7 SMYD3 SOCS2 SPINT2 SQSTM1 ST7 STEAP1 STX1A STXBP1
TACC2 TGFBI TMEM158 TPD52L1 TPP1 TRIB3 UCHL1 YARS1

Down-regulated or lower (143):
- ADD3 (adducin 3)
- ADH1B (alcohol dehydrogenase 1B (class I), beta polypeptide)
- AHR (aryl hydrocarbon receptor)
- ALDH1A1 (aldehyde dehydrogenase 1 family member A1)
- AMIGO2 (adhesion molecule with Ig like domain 2)
- ANOS1 (anosmin 1)
- ARHGDIB (Rho GDP dissociation inhibitor beta)
- B3GNT1
- BMP4 (bone morphogenetic protein 4)
- BST2 (bone marrow stromal cell antigen 2)
- C1QBP (complement C1q binding protein)
- C3 (complement C3)
- C7 (complement C7)
- CA2 (carbonic anhydrase 2)
- CCL19 (C-C motif chemokine ligand 19)
- CCND2 (cyclin D2)
- CCNE2 (cyclin E2)
- CCNG2 (cyclin G2)
- CD200 (CD200 molecule)
- CD24 (CD24 molecule)
- CD74 (CD74 molecule)
- CDK1 (cyclin dependent kinase 1)
- CFH (complement factor H)
- CFI (complement factor I)
- CFLAR (CASP8 and FADD like apoptosis regulator)
- CHD7 (chromodomain helicase DNA binding protein 7)
- COG2 (component of oligomeric golgi complex 2)
- COG7 (component of oligomeric golgi complex 7)
- COL3A1 (collagen type III alpha 1 chain)
- CPA3 (carboxypeptidase A3)
- CRIP2 (cysteine rich protein 2)
- CSF2RB (colony stimulating factor 2 receptor subunit beta)
- CST7 (cystatin F)
- CXCL10 (C-X-C motif chemokine ligand 10)
- DHRS2 (dehydrogenase/reductase 2)
- DTL (denticleless E3 ubiquitin protein ligase adapter)
- EIF5A (eukaryotic translation initiation factor 5A)
- ERBB3 (erb-b2 receptor tyrosine kinase 3)
- F12 (coagulation factor XII)
- FABP5 (fatty acid binding protein 5)
- FAR2 (fatty acyl-CoA reductase 2)
- FBN1 (fibrillin 1)
- FEN1 (flap structure-specific endonuclease 1)
- FERMT1 (FERM domain containing kindlin 1)
- FGFR3 (fibroblast growth factor receptor 3)
- FMO2 (flavin containing dimethylaniline monoxygenase 2)
- GATA2 (GATA binding protein 2)
- GATM (glycine amidinotransferase)
- GINS1 (GINS complex subunit 1)
- GLUL (glutamate-ammonia ligase)
- GOLT1B (golgi transport 1B)
- GRIA2 (glutamate ionotropic receptor AMPA type subunit 2)
- H4C3 (H4 clustered histone 3)
- HLA-DQA1 (major histocompatibility complex, class II, DQ alpha 1)
- HLF (HLF transcription factor, PAR bZIP family member)
- HMGCS2 (3-hydroxy-3-methylglutaryl-CoA synthase 2)
- HOXA5 (homeobox A5)
- IFITM1 (interferon induced transmembrane protein 1)
- IGHM (immunoglobulin heavy constant mu)
- IL32 (interleukin 32)
- ITIH2 (inter-alpha-trypsin inhibitor heavy chain 2)
- KCTD12 (potassium channel tetramerization domain containing 12)
- KRT19 (keratin 19)
- LGALS3BP (galectin 3 binding protein)
- LGR5 (leucine rich repeat containing G protein-coupled receptor 5)
- LOXL1 (lysyl oxidase like 1)
- LUM (lumican)
- LYZ (lysozyme)
- MARCKS (myristoylated alanine rich protein kinase C substrate)
- MCM2 (minichromosome maintenance complex component 2)
- MCM4 (minichromosome maintenance complex component 4)
- MCM5 (minichromosome maintenance complex component 5)
- MCM6 (minichromosome maintenance complex component 6)
- MMP9 (matrix metallopeptidase 9)
- MPO (myeloperoxidase)
- MRPL12 (mitochondrial ribosomal protein L12)
- MRPL20 (mitochondrial ribosomal protein L20)
- MSH6 (mutS homolog 6)
- MTHFD1 (methylenetetrahydrofolate dehydrogenase, cyclohydrolase and formyltetrahydrofolate synthetase 1)
- MXRA5 (matrix remodeling associated 5)
- MYB (MYB proto-oncogene, transcription factor)
- MYC (MYC proto-oncogene, bHLH transcription factor)
- MYCBP (MYC binding protein)
- NAT1 (N-acetyltransferase 1)
- NLGN4X (neuroligin 4 X-linked)
- NME1 (NME/NM23 nucleoside diphosphate kinase 1)
- NOC3L (NOC3 like DNA replication regulator)
- NOLC1 (nucleolar and coiled-body phosphoprotein 1)
- NR2F1 (nuclear receptor subfamily 2 group F member 1)
- NRIP1 (nuclear receptor interacting protein 1)
- PAICS (phosphoribosylaminoimidazole carboxylase and phosphoribosylaminoimidazolesuccinocarboxamide synthase)
- PCCB (propionyl-CoA carboxylase subunit beta)
- PCNA (proliferating cell nuclear antigen)
- PLAT (plasminogen activator, tissue type)
- POLE2 (DNA polymerase epsilon 2, accessory subunit)
- PPARG (peroxisome proliferator activated receptor gamma)
- PPAT (phosphoribosyl pyrophosphate amidotransferase)
- PRDX2 (peroxiredoxin 2)
- PRKAR2B (protein kinase cAMP-dependent type II regulatory subunit beta)
- PRKCD (protein kinase C delta)
- PSME3 (proteasome activator subunit 3)
- PTGIS (prostaglandin I2 synthase)
- PTGS2 (prostaglandin-endoperoxide synthase 2)
- PYROXD1 (pyridine nucleotide-disulphide oxidoreductase domain 1)
- RARRES1 (retinoic acid receptor responder 1)
- RARRES2 (retinoic acid receptor responder 2)
- RBBP4 (RB binding protein 4, chromatin remodeling factor)
- RECQL (RecQ like helicase)
- RELN (reelin)
- RRM2 (ribonucleotide reductase regulatory subunit M2)
- SEC23A (SEC23 homolog A, COPII component)
- SELENOP (selenoprotein P)
- SEPTIN11 (septin 11)
- SEPTIN2 (septin 2)
- SERBP1 (SERPINE1 mRNA binding protein 1)
- SERPINE2 (serpin family E member 2)
- SLC24A3 (solute carrier family 24 member 3)
- SMAD7 (SMAD family member 7)
- SNRPE (small nuclear ribonucleoprotein polypeptide E)
- SOX4 (SRY-box transcription factor 4)
- SPARCL1 (SPARC like 1)
- SRM (spermidine synthase)
- SRSF1 (serine and arginine rich splicing factor 1)
- SULF1 (sulfatase 1)
- TCF4 (transcription factor 4)
- TFAM (transcription factor A, mitochondrial)
- TFPI2 (tissue factor pathway inhibitor 2)
- TGFBR2 (transforming growth factor beta receptor 2)
- THBS1 (thrombospondin 1)
- TMEM223 (transmembrane protein 223)
- TNFSF10 (TNF superfamily member 10)
- TNS3 (tensin 3)
- TOMM70 (translocase of outer mitochondrial membrane 70)
- TOP2A (DNA topoisomerase II alpha)
- TYMS (thymidylate synthetase)
- UBR7 (ubiquitin protein ligase E3 component n-recognin 7)
- UGT2B28 (UDP glucuronosyltransferase family 2 member B28)
- UNG (uracil DNA glycosylase)
- VCAM1 (vascular cell adhesion molecule 1)
- WEE1 (WEE1 G2 checkpoint kinase)
- WNT5A (Wnt family member 5A)
- XIST (X inactive specific transcript)
- YWHAE (tyrosine 3-monooxygenase/tryptophan 5-monooxygenase activation protein epsilon)
